# CHEMBL2041153

Organism: Homo sapiens
Source: Harmonizome dataset DeepCoverMOA Drug Mechanisms of Action
Set type: drug perturbation
Association: gene-small molecule associations by differential expression of gene following small molecule perturbation
Measurement: protein expression by mass spectrometry

High expression (98):
- DNAH2 (dynein axonemal heavy chain 2)
- SBSN (suprabasin)
- PIP (prolactin induced protein)
- AZGP1 (alpha-2-glycoprotein 1, zinc-binding)
- ZBED6 (zinc finger BED-type containing 6)
- CUX2 (cut like homeobox 2)
- MAGEA2 (MAGE family member A2)
- SOX7 (SRY-box transcription factor 7)
- MERTK (MER proto-oncogene, tyrosine kinase)
- SLMAP (sarcolemma associated protein)
- ZNF721 (zinc finger protein 721)
- JDP2 (Jun dimerization protein 2)
- ZNF778 (zinc finger protein 778)
- HAL (histidine ammonia-lyase)
- BSN (bassoon presynaptic cytomatrix protein)
- MAN2C1 (mannosidase alpha class 2C member 1)
- PRRX2 (paired related homeobox 2)
- VCF1 (VCP nuclear cofactor family member 1)
- CEP112 (centrosomal protein 112)
- TIGD5 (tigger transposable element derived 5)
- LEPROTL1 (leptin receptor overlapping transcript like 1)
- SLC71A2 (solute carrier family 71 member 2)
- SLC39A8 (solute carrier family 39 member 8)
- TPGS2 (tubulin polyglutamylase complex subunit 2)
- TAF1D (TATA-box binding protein associated factor, RNA polymerase I subunit D)
- ITGB1BP1 (integrin subunit beta 1 binding protein 1)
- MOCS2 (molybdenum cofactor synthesis 2)
- MBP (myelin basic protein)
- SIPA1L2 (signal induced proliferation associated 1 like 2)
- PRKX (protein kinase cAMP-dependent X-linked catalytic subunit)
- RASSF8 (Ras association domain family member 8)
- ZNF653 (zinc finger protein 653)
- RGS12 (regulator of G protein signaling 12)
- AUNIP (aurora kinase A and ninein interacting protein)
- TRIM14 (tripartite motif containing 14)
- EPHA5 (EPH receptor A5)
- ZMYND19 (zinc finger MYND-type containing 19)
- FNIP1 (folliculin interacting protein 1)
- FBRSL1 (fibrosin like 1)
- TOPORS (TOP1 binding arginine/serine rich protein, E3 ubiquitin ligase)
- MCPH1 (microcephalin 1)
- WASH2P (WASP family homolog 2, pseudogene)
- TMEM64 (transmembrane protein 64)
- ABCB11 (ATP binding cassette subfamily B member 11)
- RAD51 (RAD51 recombinase)
- KLHL29 (kelch like family member 29)
- NR1D2 (nuclear receptor subfamily 1 group D member 2)
- STYK1 (STY kinase 1)
- ZNF142 (zinc finger protein 142)
- NAGPA (N-acetylglucosamine-1-phosphodiester alpha-N-acetylglucosaminidase)
- RUBCN (rubicon autophagy regulator)
- GNAZ (G protein subunit alpha z)
- PACRGL (parkin coregulated like)
- ATAD5 (ATPase family AAA domain containing 5)
- NAP1L1 (nucleosome assembly protein 1 like 1)
- RGN (regucalcin)
- SLC19A2 (solute carrier family 19 member 2)
- DUOX1 (dual oxidase 1)
- ERVMER34-1 (endogenous retrovirus group MER34 member 1, envelope)
- MORC4 (MORC family CW-type zinc finger 4)
- MTSS1 (MTSS I-BAR domain containing 1)
- RNF17 (ring finger protein 17)
- SERF2 (small EDRK-rich factor 2)
- ODC1 (ornithine decarboxylase 1)
- SEMA4F (ssemaphorin 4F)
- FBXW7 (F-box and WD repeat domain containing 7)
- CCDC71 (coiled-coil domain containing 71)
- H3C1 (H3 clustered histone 1)
- GSE1 (Gse1 coiled-coil protein)
- EEF1AKMT4-ECE2 (EEF1AKMT4-ECE2 readthrough)
- PEX12 (peroxisomal biogenesis factor 12)
- PLCL2 (phospholipase C like 2)
- DONSON (DNA replication fork stabilization factor DONSON)
- LSM11 (LSM11, U7 small nuclear RNA associated)
- TUB (TUB bipartite transcription factor)
- KLHDC8B (kelch domain containing 8B)
- SPRYD3 (SPRY domain containing 3)
- RAPGEF5 (Rap guanine nucleotide exchange factor 5)
- ZFAND2A (zinc finger AN1-type containing 2A)
- OTX1 (orthodenticle homeobox 1)
- KIAA0753 (KIAA0753)
- KLHL2 (kelch like family member 2)
- ZNF480 (zinc finger protein 480)
- PDE3B (phosphodiesterase 3B)
- ASB3 (ankyrin repeat and SOCS box containing 3)
- ZNF267 (zinc finger protein 267)
- B4GALT5 (beta-1,4-galactosyltransferase 5)
- SPATA33 (spermatogenesis associated 33)
- ZNF146 (zinc finger protein 146)
- MZT2B (mitotic spindle organizing protein 2B)
- ZNF57 (zinc finger protein 57)
- PPIE (peptidylprolyl isomerase E)
- TRAIP (TRAF interacting protein)
- STAB1 (stabilin 1)
- ZDHHC6 (zDHHC palmitoyltransferase 6)
- ZRANB1 (zinc finger RANBP2-type containing 1)
- BIRC5 (baculoviral IAP repeat containing 5)
- CRPPA (CDP-L-ribitol pyrophosphorylase A)

Low expression (99):
- ALDH1L2 (aldehyde dehydrogenase 1 family member L2)
- LPIN1 (lipin 1)
- HSD11B2 (hydroxysteroid 11-beta dehydrogenase 2)
- ABCD4 (ATP binding cassette subfamily D member 4)
- CEMIP (cell migration inducing hyaluronidase 1)
- F10 (coagulation factor X)
- FN1 (fibronectin 1)
- RAB40C (RAB40C, member RAS oncogene family)
- NR4A2 (nuclear receptor subfamily 4 group A member 2)
- ODF2L (outer dense fiber of sperm tails 2 like)
- HM13 (histocompatibility minor 13)
- ACTBL2 (actin beta like 2)
- CASP4 (caspase 4)
- ANKRD24 (ankyrin repeat domain 24)
- RGL3 (ral guanine nucleotide dissociation stimulator like 3)
- FGB (fibrinogen beta chain)
- MFSD6 (major facilitator superfamily domain containing 6)
- ATP6V1F (ATPase H+ transporting V1 subunit F)
- SEMA3C (semaphorin 3C)
- ARHGEF40 (Rho guanine nucleotide exchange factor 40)
- USP20 (ubiquitin specific peptidase 20)
- IRF9 (interferon regulatory factor 9)
- RNF185 (ring finger protein 185)
- NDRG1 (N-myc downstream regulated 1)
- TMSB10 (thymosin beta 10)
- TACSTD2 (tumor associated calcium signal transducer 2)
- TIGD1 (tigger transposable element derived 1)
- DPY30 (dpy-30 histone methyltransferase complex regulatory subunit)
- RBX1 (ring-box 1)
- COQ4 (coenzyme Q4)
- MSLN (mesothelin)
- TMEM135 (transmembrane protein 135)
- MCEE (methylmalonyl-CoA epimerase)
- APOE (apolipoprotein E)
- GAS2L1 (growth arrest specific 2 like 1)
- EPN3 (epsin 3)
- ZNF561 (zinc finger protein 561)
- HBA1 (hemoglobin subunit alpha 1)
- AASS (aminoadipate-semialdehyde synthase)
- KRT222 (keratin 222)
- VGF (VGF nerve growth factor inducible)
- FTH1 (ferritin heavy chain 1)
- RAB5IF (RAB5 interacting factor)
- SPC24 (SPC24 component of NDC80 kinetochore complex)
- TM7SF2 (transmembrane 7 superfamily member 2)
- PSMB10 (proteasome 20S subunit beta 10)
- KIF21B (kinesin family member 21B)
- LGALS3 (galectin 3)
- STOML1 (stomatin like 1)
- HKDC1 (hexokinase domain containing 1)
- ADIRF (adipogenesis regulatory factor)
- NR4A1 (nuclear receptor subfamily 4 group A member 1)
- FAM219B (family with sequence similarity 219 member B)
- GLRX5 (glutaredoxin 5)
- NUCB2 (nucleobindin 2)
- PPME1 (protein phosphatase methylesterase 1)
- F5 (coagulation factor V)
- FGFBP1 (fibroblast growth factor binding protein 1)
- DBI (diazepam binding inhibitor, acyl-CoA binding protein)
- PAFAH1B2 (platelet activating factor acetylhydrolase 1b catalytic subunit 2)
- GRAMD2B (GRAM domain containing 2B)
- HEMK2 (HemK methyltransferase 2, ETF1 glutamine and histone H4 lysine)
- PCSK9 (proprotein convertase subtilisin/kexin type 9)
- CCDC158 (coiled-coil domain containing 158)
- MAP2 (microtubule associated protein 2)
- FBXL8 (F-box and leucine rich repeat protein 8)
- PCLO (piccolo presynaptic cytomatrix protein)
- TPPP (tubulin polymerization promoting protein)
- ERG28 (ergosterol biosynthesis 28 homolog)
- NDUFAB1 (NADH:ubiquinone oxidoreductase subunit AB1)
- SYTL1 (synaptotagmin like 1)
- SRR (serine racemase)
- IFITM3 (interferon induced transmembrane protein 3)
- RNASEL (ribonuclease L)
- MROH6 (maestro heat like repeat family member 6)
- DEAF1 (DEAF1 transcription factor)
- MT1X (metallothionein 1X)
- ABHD3 (abhydrolase domain containing 3, phospholipase)
- SLC67A1 (solute carrier family 67 member 1)
- ZBTB41 (zinc finger and BTB domain containing 41)
- GON7 (GON7 subunit of KEOPS complex)
- H2AC18 (H2A clustered histone 18)
- RNASET2 (ribonuclease T2)
- TM7SF3 (transmembrane 7 superfamily member 3)
- SGCB (sarcoglycan beta)
- KLHDC2 (kelch domain containing 2)
- PNPLA8 (patatin like domain 8, phospholipase A2)
- PDCD4 (programmed cell death 4)
- VWA5B2 (von Willebrand factor A domain containing 5B2)
- PHF1 (PHD finger protein 1)
- MYL9 (myosin light chain 9)
- ABCD1 (ATP binding cassette subfamily D member 1)
- ATXN1L (ataxin 1 like)
- LYSMD3 (LysM domain containing 3)
- MISP3 (MISP family member 3)
- ATP9A (ATPase phospholipid transporting 9A)
- SLC26A6 (solute carrier family 26 member 6)
- C4BPA (complement component 4 binding protein alpha)
- RBL2 (RB transcriptional corepressor like 2)

Link: https://pubchem.ncbi.nlm.nih.gov/compound/13105472
